Organism: Homo sapiens
Source: Enrichr library LINCS L1000 Chem Pert
Set type: genes differentially expressed after treatment with a drug or compound
Resource: https://clue.io/

Up-regulated or higher (15):
- ADRB2 (adrenoceptor beta 2)
- C4BPA (complement component 4 binding protein alpha)
- CAV1 (caveolin 1)
- CAV2 (caveolin 2)
- CEACAM6 (CEA cell adhesion molecule 6)
- CFH (complement factor H)
- COL1A1 (collagen type I alpha 1 chain)
- COL1A2 (collagen type I alpha 2 chain)
- COL3A1 (collagen type III alpha 1 chain)
- CP (ceruloplasmin)
- DCN (decorin)
- GPM6A (glycoprotein M6A)
- MT1M (metallothionein 1M)
- MXRA7 (matrix remodeling associated 7)
- ORM1 (orosomucoid 1)

Down-regulated or lower (29):
- CDCA4 (cell division cycle associated 4)
- JUNB (JunB proto-oncogene, AP-1 transcription factor subunit)
- NRCAM (neuronal cell adhesion molecule)
- IER2 (immediate early response 2)
- FZD7 (frizzled class receptor 7)
- ID3 (inhibitor of DNA binding 3)
- BAMBI (BMP and activin membrane bound inhibitor)
- GATA2 (GATA binding protein 2)
- PROM1 (prominin 1)
- NFIL3 (nuclear factor, interleukin 3 regulated)
- NRIP1 (nuclear receptor interacting protein 1)
- PI3 (peptidase inhibitor 3)
- GATA3 (GATA binding protein 3)
- TFAP2A (transcription factor AP-2 alpha)
- BTG2 (BTG anti-proliferation factor 2)
- TOX3 (TOX high mobility group box family member 3)
- ZFP36L2 (ZFP36 like 2 zinc finger CCCH-type)
- MAT2A (methionine adenosyltransferase 2A)
- ZFAND5 (zinc finger AN1-type containing 5)
- CDKN1B (cyclin dependent kinase inhibitor 1B)
- CRABP1 (cellular retinoic acid binding protein 1)
- ARID4B (AT-rich interaction domain 4B)
- BHLHE40 (basic helix-loop-helix family member e40)
- TBX3 (T-box transcription factor 3)
- HES1 (hes family bHLH transcription factor 1)
- FOSL1 (FOS like 1, AP-1 transcription factor subunit)
- TIPARP (TCDD inducible poly(ADP-ribose) polymerase)
- CDC25A (cell division cycle 25A)
- HMOX1 (heme oxygenase 1)

Set: LJP006 BT20 3H-BMS-387032-0.37
